Gene list: CPC003 HA1E 6H-s(-)-timolol-10.0
Species: Homo sapiens
Database: Enrichr library LINCS L1000 Chem Pert
Set type: genes differentially expressed after treatment with a drug or compound
Resource: https://clue.io/

Up-regulated or higher (148):
- KHDRBS2 (KH RNA binding domain containing, signal transduction associated 2)
- CEP104 (centrosomal protein 104)
- COX7B (cytochrome c oxidase subunit 7B)
- PRPF18 (pre-mRNA processing factor 18)
- WNT7A (Wnt family member 7A)
- KDELR2 (KDEL endoplasmic reticulum protein retention receptor 2)
- NSDHL (NAD(P) dependent 3-beta-hydroxysteroid dehydrogenase NSDHL)
- DLD (dihydrolipoamide dehydrogenase)
- ARHGEF4 (Rho guanine nucleotide exchange factor 4)
- ZNRF4 (zinc and ring finger 4)
- CEP76 (centrosomal protein 76)
- RREB1 (ras responsive element binding protein 1)
- PKLR (pyruvate kinase L/R)
- MTMR7 (myotubularin related protein 7)
- TCF12 (transcription factor 12)
- KHDRBS1 (KH RNA binding domain containing, signal transduction associated 1)
- PEBP1 (phosphatidylethanolamine binding protein 1)
- ASAP2 (ArfGAP with SH3 domain, ankyrin repeat and PH domain 2)
- ARID4B (AT-rich interaction domain 4B)
- PPP1R7 (protein phosphatase 1 regulatory subunit 7)
- NCR3 (natural cytotoxicity triggering receptor 3)
- C2CD5 (C2 calcium dependent domain containing 5)
- CACNA1I (calcium voltage-gated channel subunit alpha1 I)
- KRIT1 (KRIT1 ankyrin repeat containing)
- CDH3 (cadherin 3)
- MLEC (malectin)
- MEIS3P1 (Meis homeobox 3 pseudogene 1)
- CTTN (cortactin)
- TAPBPL (TAP binding protein like)
- GCLC (glutamate-cysteine ligase catalytic subunit)
- ATXN10 (ataxin 10)
- REEP4 (receptor accessory protein 4)
- CALY (calcyon neuron specific vesicular protein)
- PIP4K2A (phosphatidylinositol-5-phosphate 4-kinase type 2 alpha)
- IFT122 (intraflagellar transport 122)
- COPS7B (COP9 signalosome subunit 7B)
- EXT1 (exostosin glycosyltransferase 1)
- AFF1 (ALF transcription elongation factor 1)
- ALDH3A1 (aldehyde dehydrogenase 3 family member A1)
- MOG (myelin oligodendrocyte glycoprotein)
- HUNK (hormonally up-regulated Neu-associated kinase)
- CD63 (CD63 molecule)
- OR10J1 (olfactory receptor family 10 subfamily J member 1)
- SIGLEC8 (sialic acid binding Ig like lectin 8)
- PLPBP (pyridoxal phosphate binding protein)
- ARHGAP35 (Rho GTPase activating protein 35)
- HEMK1 (HemK methyltransferase 1, mitochondrial release factors N(5)-glutamine)
- LMX1B (LIM homeobox transcription factor 1 beta)
- UBR7 (ubiquitin protein ligase E3 component n-recognin 7)
- PPP1CA (protein phosphatase 1 catalytic subunit alpha)
- ALDH3A2 (aldehyde dehydrogenase 3 family member A2)
- NPEPL1 (aminopeptidase like 1)
- CD24 (CD24 molecule)
- TXNRD1 (thioredoxin reductase 1)
- BRD3OS (BRD3 opposite strand)
- PDLIM4 (PDZ and LIM domain 4)
- DCAF11 (DDB1 and CUL4 associated factor 11)
- MPZL1 (myelin protein zero like 1)
- ADCY9 (adenylate cyclase 9)
- JMJD7 (jumonji domain containing 7)
- SPICE1 (spindle and centriole associated protein 1)
- RPA1 (replication protein A1)
- L1CAM (L1 cell adhesion molecule)
- POLR2I (RNA polymerase II subunit I)
- COX7C (cytochrome c oxidase subunit 7C)
- EN1 (engrailed homeobox 1)
- NFIB (nuclear factor I B)
- TGM2 (transglutaminase 2)
- PLXNB2 (plexin B2)
- GRIN1 (glutamate ionotropic receptor NMDA type subunit 1)
- PSG3 (pregnancy specific beta-1-glycoprotein 3)
- INTS9 (integrator complex subunit 9)
- PREPL (prolyl endopeptidase like)
- LHCGR (luteinizing hormone/choriogonadotropin receptor)
- PBX1 (PBX homeobox 1)
- PTMA (prothymosin alpha)
- BAG3 (BAG cochaperone 3)
- KIF22 (kinesin family member 22)
- ADSL (adenylosuccinate lyase)
- CLEC16A (C-type lectin domain containing 16A)
- NOX4 (NADPH oxidase 4)
- ZZEF1 (zinc finger ZZ-type and EF-hand domain containing 1)
- ISYNA1 (inositol-3-phosphate synthase 1)
- HUS1 (HUS1 checkpoint clamp component)
- TCTN1 (tectonic family member 1)
- PGAM1 (phosphoglycerate mutase 1)
- TRAM2 (translocation associated membrane protein 2)
- HTR3A (5-hydroxytryptamine receptor 3A)
- NEUROG3 (neurogenin 3)
- NR4A3 (nuclear receptor subfamily 4 group A member 3)
- TGM3 (transglutaminase 3)
- CHAC1 (ChaC glutathione specific gamma-glutamylcyclotransferase 1)
- MAP2K2 (mitogen-activated protein kinase kinase 2)
- EPHX2 (epoxide hydrolase 2)
- KCNMA1 (potassium calcium-activated channel subfamily M alpha 1)
- IL12A (interleukin 12A)
- CPD (carboxypeptidase D)
- TRPM3 (transient receptor potential cation channel subfamily M member 3)
- TBC1D13 (TBC1 domain family member 13)
- CAPRIN1 (cell cycle associated protein 1)
- ATP6V0E1 (ATPase H+ transporting V0 subunit e1)
- ITPR1 (inositol 1,4,5-trisphosphate receptor type 1)
- PSD4 (pleckstrin and Sec7 domain containing 4)
- ARHGAP33 (Rho GTPase activating protein 33)
- KERA (keratocan)
- MTERF4 (mitochondrial transcription termination factor 4)
- NCR1 (natural cytotoxicity triggering receptor 1)
- CTSL (cathepsin L)
- APOA1 (apolipoprotein A1)
- PPP1R14B (protein phosphatase 1 regulatory inhibitor subunit 14B)
- NPAS2 (neuronal PAS domain protein 2)
- ZRSR2 (zinc finger CCCH-type, RNA binding motif and serine/arginine rich 2)
- ZNF329 (zinc finger protein 329)
- SEC63 (SEC63 protein translocation regulator)
- HFE (homeostatic iron regulator)
- PSMD10 (proteasome 26S subunit, non-ATPase 10)
- BNIP3 (BCL2 interacting protein 3)
- IGFALS (insulin like growth factor binding protein acid labile subunit)
- TAOK1 (TAO kinase 1)
- NALF2 (NALCN channel auxiliary factor 2)
- ST6GAL1 (ST6 beta-galactoside alpha-2,6-sialyltransferase 1)
- IDUA (alpha-L-iduronidase)
- ZNF93 (zinc finger protein 93)
- COX7A2 (cytochrome c oxidase subunit 7A2)
- TJAP1 (tight junction associated protein 1)
- TRBV10-2 (T cell receptor beta variable 10-2)
- MTA1 (metastasis associated 1)
- CLCNKB (chloride voltage-gated channel Kb)
- ANGPT2 (angiopoietin 2)
- B9D1 (B9 domain containing 1)
- ENDOU (endonuclease, poly(U) specific)
- CACNB2 (calcium voltage-gated channel auxiliary subunit beta 2)
- INO80B (INO80 complex subunit B)
- ARHGEF12 (Rho guanine nucleotide exchange factor 12)
- IL16 (interleukin 16)
- MSX1 (msh homeobox 1)
- NBR1 (NBR1 autophagy cargo receptor)
- GPHN (gephyrin)
- APEH (acylaminoacyl-peptide hydrolase)
- PTN (pleiotrophin)
- HHLA1 (HHLA1 neighbor of OC90)
- TG (thyroglobulin)
- PIP (prolactin induced protein)
- RPUSD2 (RNA pseudouridine synthase domain containing 2)
- POU4F3 (POU class 4 homeobox 3)
- NRXN3 (neurexin 3)
- NR4A1 (nuclear receptor subfamily 4 group A member 1)
- WSB2 (WD repeat and SOCS box containing 2)

Down-regulated or lower (72):
- BTC (betacellulin)
- APRT (adenine phosphoribosyltransferase)
- EPB41L2 (erythrocyte membrane protein band 4.1 like 2)
- CD24 (CD24 molecule)
- ARMCX6 (armadillo repeat containing X-linked 6)
- GZMA (granzyme A)
- BABAM2 (BRISC and BRCA1 A complex member 2)
- DEPDC5 (DEP domain containing 5, GATOR1 subcomplex subunit)
- C1orf54 (chromosome 1 open reading frame 54)
- SPR (sepiapterin reductase)
- ESS2 (ess-2 spliceosome associated protein)
- ASGR2 (asialoglycoprotein receptor 2)
- PSMC3IP (PSMC3 interacting protein)
- CADM4 (cell adhesion molecule 4)
- NTRK2 (neurotrophic receptor tyrosine kinase 2)
- CREBBP (CREB binding lysine acetyltransferase)
- EIF2S2 (eukaryotic translation initiation factor 2 subunit beta)
- RTN2 (reticulon 2)
- TMCO1 (transmembrane and coiled-coil domains 1)
- DHX29 (DExH-box helicase 29)
- EDDM3B (epididymal protein 3B)
- BMP2K (BMP2 inducible kinase)
- ACTL8 (actin like 8)
- DBR1 (debranching RNA lariats 1)
- CACNB1 (calcium voltage-gated channel auxiliary subunit beta 1)
- BCAT1 (branched chain amino acid transaminase 1)
- CALM1 (calmodulin 1)
- VIPAS39 (VPS33B interacting protein, apical-basolateral polarity regulator, spe-39 homolog)
- CDK19 (cyclin dependent kinase 19)
- GLP2R (glucagon like peptide 2 receptor)
- INTS3 (integrator complex subunit 3)
- CRISP1 (cysteine rich secretory protein 1)
- DOCK5 (dedicator of cytokinesis 5)
- CLDN7 (claudin 7)
- ACTL7B (actin like 7B)
- KLHL21 (kelch like family member 21)
- HADH (hydroxyacyl-CoA dehydrogenase)
- BUB1 (BUB1 mitotic checkpoint serine/threonine kinase)
- REX1BD (required for excision 1-B domain containing)
- BCL7A (BAF chromatin remodeling complex subunit BCL7A)
- ADCY2 (adenylate cyclase 2)
- CDK2 (cyclin dependent kinase 2)
- GYPA (glycophorin A (MNS blood group))
- CIB2 (calcium and integrin binding family member 2)
- CSNK1G1 (casein kinase 1 gamma 1)
- EDN2 (endothelin 2)
- POU5F1P4 (POU class 5 homeobox 1 pseudogene 4)
- CLDN14 (claudin 14)
- CPS1 (carbamoyl-phosphate synthase 1)
- ABCF3 (ATP binding cassette subfamily F member 3)
- HOOK1 (hook microtubule tethering protein 1)
- CTNND1 (catenin delta 1)
- GDI2 (GDP dissociation inhibitor 2)
- CDK7 (cyclin dependent kinase 7)
- DPY19L1 (dpy-19 like C-mannosyltransferase 1)
- CPS1-IT1 (CPS1 intronic transcript 1)
- DNAAF2 (dynein axonemal assembly factor 2)
- CEP85 (centrosomal protein 85)
- BRD4 (bromodomain containing 4)
- PPP1R17 (protein phosphatase 1 regulatory subunit 17)
- TOP2A (DNA topoisomerase II alpha)
- HADHB (hydroxyacyl-CoA dehydrogenase trifunctional multienzyme complex subunit beta)
- EED (embryonic ectoderm development)
- HMGN2 (high mobility group nucleosomal binding domain 2)
- CCL5 (C-C motif chemokine ligand 5)
- ACSBG1 (acyl-CoA synthetase bubblegum family member 1)
- EHMT1 (euchromatic histone lysine methyltransferase 1)
- SLC2A6 (solute carrier family 2 member 6)
- GPC1 (glypican 1)
- GPATCH8 (G-patch domain containing 8)
- ICMT (isoprenylcysteine carboxyl methyltransferase)
- AP3S2 (adaptor related protein complex 3 subunit sigma 2)
